# CRCGN015_HEPG2_48H:C10

Organism: Homo sapiens
Source: Harmonizome dataset Carcinogenome Chemical Perturbation Carcinogenicity Signatures
Set type: small molecule perturbation
Association: gene-small molecule perturbation associations by differential expression of gene following small molecule perturbation
Measurement: gene expression by L1000 assay

cimetidine 99.96 um perturbation at 48 h in HEPG2 (Carcinogenome)

Increased expression (4):
CDC25A, FPGS, LRPAP1, KIFBP

Decreased expression (6):
PDLIM1, MAPK13, FBXL12, PSMD10, LOC124907782, ZBTB35
